# CRCGN017_MCF10A.TP53.M_24H:A15

Organism: Homo sapiens
Source: Harmonizome dataset Carcinogenome Chemical Perturbation Carcinogenicity Signatures
Set type: small molecule perturbation
Association: gene-small molecule perturbation associations by differential expression of gene following small molecule perturbation
Measurement: gene expression by L1000 assay

pyocyanin 11.11 um perturbation at 24 h in MCF10A.TP53.M (Carcinogenome)

Increased expression (8):
ALAS1, HDGFL3, TXNRD1, SLC25A13, HMOX1, LGMN, ACAA1, IGHMBP2

Decreased expression (7):
DYNLT3, PPP2R5E, CDC45, PIH1D1, CANT1, GOLT1B, ANXA2
